Mouse oculomotor nucleus 6 months vs 18 months GDS1280 aging:5
Mus musculus, Enrichr library Aging Perturbations from GEO

Study: GDS1280
Set type: genes differentially expressed between older and younger samples
Resource: http://www.ncbi.nlm.nih.gov/geo/

Up-regulated or higher (315):
Acly, Acot7, Actb, Actn4, Actr2, Adcyap1, Adgrg1, Adhfe1, Alas2, Aldoc, Ankrd40, Hap1, Aplp1, Apod, App, Aprt, Arhgap21, Arhgdib, Arhgef9, Atf5, Atp1a3, Atp1b2, Atp6v0a1, Atp9a, B2m,
B4galt6, Basp1, Bcat1, Becn1, Bex3, Bhlhe41, Bin1, Btg1, C1qa, C3, C4a, Cadm3, Calr, Canx, Capns1, Capza1, Cartpt, Cct6a, Cd63, Cd74, Cdh22, Cept1, Cert1, Cetn2, Chn1,
CKMT1B, Clasp2, Cldnd1, Clk1, Cnn3, Cox6c, Cplx1, Cryab, Csrp1, Ctnna1, Ctsb, Ctsd, Ctss, Cyb5a, Cyfip2, Dad1, Ddx17, Ddx24, Ddx39b, Dnm1, Drap1, Dync1li2, Eef1a1, Eef1a2, Eid1,
Elp2, Eno2, Enoph1, Epb41l3, Eprs1, Eps15, Trf, Faim2, Fam107a, Fam168a, Fam171b, Fam53c, Fcer1g, Flcn, Fth1, Ftl1, Fxr2, Fxyd6, Gabarap, Gdf1, Gfap, Glo1, Glul, Gm13377, Gmfb,
Gnai2, Gnao1, Gpm6b, Gprc5b, Gsta1, Gstm1, Gstm7, Gstp1, Habp4, Hacd3, Hba-a1, Hbb, Hmgb1, Hmgb1-ps7, Hnrnph1, Hnrnpl, Hp1bp3, Hspa13, Hsph1, Htr2c, Idh3a, Ifi27, Ina, Ipo9, Irgq,
Iscu, Itfg1, Itih3, Kif2a, Kif5a, Klc2, Lamp2, Lancl1, Laptm4b, LOC100360491, LOC100363838, LOC100912222, LOC287167, LOC679475, LOC679823, LOC688018, Lpar1, Lrrc58, Lypla1, Fez1, Macf1, Map1a, Map1lc3a, Map2, Map4,
Mapk3, Mapk8ip1, Mapkapk2, Mapt, Marcksl1, Mboat7, Mier1, Mink1, Mlf2, Morf4l1, Morf4l2, Mprip, Mrpl43, mt-Co1, mt-Nd3, MT2A, Mag, Mtss1, Mycbp2, Ncdn, Ndrg1, Ndufs5, Nedd4, Nek7, Nomo1,
Npc2, Nucb1, Oaz1, Otud5, Pabpc1, Pabpn1, Pacs2, Padi2, Paics, Pbx3, Pcgf5, Pcnp, Pcsk1n, Pea15a, Pgam1, Pianp, Pip4p1, Plekha1, Plekhb1, Pmch, Pnma8b, Pnp, Prkaca, Prkar1b, Prpf40b,
Psat1, Ptma, Ptms, Ptp4a1, Ptpn11, Qdpr, R3hdm2, Rab14, Rap1gds1, Retreg2, RGD1311703, RGD1312005, RGD1562987, RGD1564450, Rit2, RNASET2, Rpl11, Rpl19, Rpl23a, Rpl27a, Rpl28, Rpl34, Rpl37, Rpl5, Rpl6,
Rpl8, Rps11, Rps14, Rps16, Rps19, Rps2, Rps20, Rps23, Rps24, Rps26, Rps27a, Rps3a1, Rps4x, Rps5, Rps6, Rps8, Rtn4, Scaf1, Sccpdh, Schip1, Scpep1, Sdhc, Sec11c, Sec61a2, Septin4,
Septin7, Serinc3, Set, Slc12a2, Slc12a5, Slc24a3, Slc25a23, Slc27a4, Slc44a2, Slc4a4, Smarca2, Snhg11, Snrnp70, Sod1, Sos2, Sox10, Spcs1, Spock2, Sptan1, Sptbn1, Srrm2, Stag2, Stip1, Stmn4, Stx12,
Stx1b, Sulf2, Syne1, Syp, Sypl1, Syt11, Tacc1, Tcf25, Thrap3, Timp2, Tjp1, Tmem151a, Tmem176a, Tmem176b, Tnk2, Tns3, Tpi1, Tppp, Tra2a, Tspan3, Tspyl4, Txnip, U2af2, Uchl1, Uimc1,
Unc13c, Uqcr10, Vamp2, Vat1, Vcl, Wbp2, Wdr83os, Wipf1, Ywhag, Ywhah, Zc3h7b, Zcchc24, Zfp36l1, Zmym2, Zmynd11

Down-regulated or lower (285):
Gpr37 Ola1 Wdr77 Slc25a25 Ctbp1 Cltc Snca Atp1a2 Ndufc2 Tfg RGD1311739 Tuba1c Tmem59l Napg Ggt7 Eno1 Ndufs8 Fkbp2 Gapdh Nop10 Serpine2 Cbarp Irf2bp1 Dnaja1 Rps17
Bag1 Bsg Cpe Calb2 Gsto1 Gpi1 Cox8a Timm23 Ppia Psmc4 Clec2l LOC683751 Atp5f1b Prdx2 Vamp1 Sncb Gabarapl2 Rps29 Rnf14 Ssr4 Sucla2 Ttr Uhmk1 Tmem223 Olig1
Ahsa1 Eif4a2 Mrpl41 Idh3b Lmbrd1 Kdelr2 Ywhab Olfm1 Slc25a3 Cox4i1 Cops9 Fcf1 Ssr1 Snap91 Ndufb6 Rabggtb RGD1309676 Ywhaq Rpl27 Scn4b Nub1 Npdc1 Atp5f1a Pdxp Ppp4r2
Ptdss1 Timm13 Cox7c Uqcrq Lynx1 Polr2g Tagln3 Serpini1 Nme1 Nap1l5 Sdha Ddx3x Hsp90aa1 Zwint Tril Akr1a1 Slc20a1 Cd164 mt-Nd1 Atp5pb LOC679739 Ubb Atp5pd Atp5mf Slc25a1
Hspa8 LOC100910632 Bend6 Ndufs3 Cox6a1 Rps27 Auh Ttc3 Ndufs1 Hprt1 Fabp3 Atp6v1a Nsg1 Pcp4 Cd9 Ap2b1 Cend1 LOC100912446 Tmsb10 Tspan7 Scg2 Ndufv2 Calm1 Slc24a2 Rpl18
Ldha Ndufa12 Metap2 Hspa12a LOC691807 Idh3g Gnas Abcb6 Mrpl20 Atp5mg Shroom2 Gde1 Chuk Fdps Rpl35 Slc17a7 Atp1b1 Sirt2 Vgf Itm2c Cipc Asb8 Arl8b Hcfc1r1 Pomp
mt-Co2 Tcta Sec61g Rnasek Aldoa Bex1 Gh Mt3 Anxa5 Igfbp2 Zfp706 Ppp2r1a LOC100360417 Sppl3 Ndrg2 Nap1l3 Tubb2a Ndufb9 Ptgds Prepl Tubb2b Acsbg1 Chchd2 Tmsb4x Slc25a12
Grsf1 Arhgef4 Rfk Snap25 Cycs Gatm Rab3a Nrsn1 Hmgcs1 Nefm Snrpg Tm2d3 Ppp2ca Cpne9 Cd81 Dynlrb1 Chchd10 Ap2m1 Atp5pf Slc25a22 Rpl23 Uqcrb Msmo1 Ubc Cox5b
Reep1 Armcx2 LOC688473 Acss2 Uqcrh Rasgrf1 Sbds Gnb5 Rpn2 Uba52 Rangap1 Mllt11 Rpl41 Pfkm Cct8 Tcaf1 Etnk1 Mbp LOC679885 Cct3 Clptm1l Cand1 Ppme1 Fkbp1a Csnk2b
Arf3 Sgk1 Isca1 Dctn3 Rab18 Cd59a Uqcc2 Ly6h Capzb Txn1 Gstm5 Mgst3 Nefl Ghitm LOC678880 Pfn2 Prkcb Atp5mk Fkbp3 Psmc1 Pdhb Tmx2 B3GNT1 Coxfa4 Kctd2
Hmgn3 Ndufb3 Sdhb Dctn6 mt-Nd2 Ndufb11 Dlst Ddit4 Selenof LOC688869 Atp5mc3 Rps18 Prdx3 Got1 Slc6a20b Rtn1 Vdac1 Zfp644 Ndufa3 Hsd17b12 Rpl18a Eef1g Hspa5 Ppp2r2b Micos10
Calm2 Glrx5 Nsf RGD1304704 Atp5f1e Psmb5 Rps15a Rcn2 Pitpna Stmn3
